Organism: Homo sapiens
Source: Harmonizome dataset LINCS L1000 CMAP Signatures of Differentially Expressed Genes for Small Molecules
Set type: small molecule perturbation
Association: gene-small molecule associations by differential expression of gene following small molecule perturbation
Measurement: gene expression by L1000 assay

Increased expression (41):
GDF15 EFNB2 HMOX1 AIM2 1060P11.3 CLGN SESN1 DUSP14 FOSL1 CCN1 SLC43A3 GPNMB BTG2 CDKN1A DNAJB6 DDB2 H1-2 CDC42EP3 DYRK3 MFAP3L H2BC5 H2AC6 GLIPR1 NUPR1 H2BC7
ATF3 EGR1 PPP1R15A MYOF H2BC12 GADD45A H2BC6 CCNA1 HSPA4L VAMP8 H2BC9 H2BC12L FHL2 RND3 FDXR PCLO

Decreased expression (63):
- AKR1C3 (aldo-keto reductase family 1 member C3)
- ANXA6 (annexin A6)
- AQP1 (aquaporin 1 (Colton blood group))
- ARHGEF40 (Rho guanine nucleotide exchange factor 40)
- ASPH (aspartate beta-hydroxylase)
- BEX3 (brain expressed X-linked 3)
- CA1 (carbonic anhydrase 1)
- CA12 (carbonic anhydrase 12)
- CAT (catalase)
- CBR3 (carbonyl reductase 3)
- CD24 (CD24 molecule)
- CD36 (CD36 molecule (CD36 blood group))
- CD99 (CD99 molecule (Xg blood group))
- CDK1 (cyclin dependent kinase 1)
- CEACAM6 (CEA cell adhesion molecule 6)
- COL1A2 (collagen type I alpha 2 chain)
- COL3A1 (collagen type III alpha 1 chain)
- CSTA (cystatin A)
- CXCL12 (C-X-C motif chemokine ligand 12)
- CXCL5 (C-X-C motif chemokine ligand 5)
- DCN (decorin)
- DNAJC12 (DnaJ heat shock protein family (Hsp40) member C12)
- DPYSL2 (dihydropyrimidinase like 2)
- DPYSL3 (dihydropyrimidinase like 3)
- F3 (coagulation factor III, tissue factor)
- FEZ2 (fasciculation and elongation protein zeta 2)
- FGG (fibrinogen gamma chain)
- GALNT6 (polypeptide N-acetylgalactosaminyltransferase 6)
- GATM (glycine amidinotransferase)
- GGH (gamma-glutamyl hydrolase)
- GNAS (GNAS complex locus)
- HOPX (HOP homeobox)
- HSD17B11 (hydroxysteroid 17-beta dehydrogenase 11)
- IGFBP7 (insulin like growth factor binding protein 7)
- IGHD (immunoglobulin heavy constant delta)
- IMPA2 (inositol monophosphatase 2)
- INAVA (innate immunity activator)
- KCNE4 (potassium voltage-gated channel subfamily E regulatory subunit 4)
- LMCD1 (LIM and cysteine rich domains 1)
- LRRC17 (leucine rich repeat containing 17)
- LTF (lactotransferrin)
- MAP2K6 (mitogen-activated protein kinase kinase 6)
- MLLT11 (MLLT11 transcription factor 7 cofactor)
- MUC5B (mucin 5B, oligomeric mucus/gel-forming)
- NDRG2 (NDRG family member 2)
- NREP (neuronal regeneration related protein)
- PCOLCE (procollagen C-endopeptidase enhancer)
- PGM1 (phosphoglucomutase 1)
- S100A7 (S100 calcium binding protein A7)
- S100A9 (S100 calcium binding protein A9)
- SCGB1A1 (secretoglobin family 1A member 1)
- SELENOP (selenoprotein P)
- SMARCD3 (SWI/SNF related BAF chromatin remodeling complex subunit D3)
- SPARC (secreted protein acidic and cysteine rich)
- SPRR1A (small proline rich protein 1A)
- SPTSSA (serine palmitoyltransferase small subunit A)
- TCF4 (transcription factor 4)
- THBS2 (thrombospondin 2)
- TNFAIP6 (TNF alpha induced protein 6)
- TOP2A (DNA topoisomerase II alpha)
- UBE2C (ubiquitin conjugating enzyme E2 C)
- VCAN (versican)
- VDAC1 (voltage dependent anion channel 1)

Gene list: BRD-K76401790_JNK-IN-5A_A375_24_h_0.04_um
